Organism: Homo sapiens
Source: Harmonizome dataset Tahoe Therapeutics Tahoe 100M Perturbation Atlas
Set type: drug perturbation
Association: gene-drug perturbation associations by differential expression of gene following drug perturbation
Measurement: gene expression by RNA-seq

Increased expression (100):
FTH1, TRIO, VEGFA, PABPC1, IGFBP3, BHLHE40, NAMPT, CADM1, ATP13A3, HSP90B1, RPS6, LOXL2, ZNF292, PTMA, MYH9, ANKRD11, KMT2E, RPL11, RLF, ITGA5, CANX, ZFAND3, GOLGA4, RASA2, MT2A,
FN1, PPP2R2A, ARRDC3, QKI, RNF145, RPL26, CAMTA1, YBX1, RPL7, RPL35A, USP3, YWHAZ, TFG, RPS3, NPM1, SPAG9, PDE10A, ICAM1, FMNL2, UBR5, TNFRSF10B, RIPK2, ERRFI1, PDE8A, IRF1,
WSB1, EIF1, MATR3, SPTBN1, RBPJ, ELL2, PJA2, DYRK1A, FCHSD2, MARCHF6, MRTFA, RPS2, BZW1, SMAD3, ERO1A, MBOAT2, TNIP1, B2M, FOXJ3, ELF2, PTK2, ANXA5, RBM39, TNKS, ESYT2,
FGFR1, PACSIN2, NAP1L1, FXR1, ITCH, EIF3E, KDM3A, RYK, NPEPPS, CABIN1, YWHAQ, RPL13A, PTPRJ, HSPA5, HELZ, TSC22D2, HNRNPA1, HOOK2, UBA6, AP3B1, CXCL3, CCNL1, RPS19, FAR1, RPS12

Decreased expression (100):
VIM, GAPDH, COL1A1, COL1A2, SPARC, NKAIN3, SERPINE1, PLOD2, ASPH, COL6A3, UBC, TMSB10, ENO1, ZBTB20, PSD3, GLIS3, CD44, MARCKS, F3, VCL, FBN1, GBE1, EXT1, NDRG1, DPYD,
FNDC3B, CALD1, TPM4, TIMP1, TGFBI, DCBLD2, SLC38A2, NAV1, IL6ST, NRP1, TIMP3, IFI6, LDHA, POTEF, PHLDA1, VCAN, OSMR, PDLIM5, TRPS1, P4HB, LIMS1, ATXN1, COL6A1, CNTN5, MAP1B,
HLA-B, INHBA, PKM, HMGA2, LTBP1, MAGI2, EGR1, MAML2, MT1X, ZFPM2, SLC4A7, WWTR1, ST3GAL1, CDH13, ITPR2, SDC2, FER, IGFBP7, LRRFIP1, LAMC1, EIF4G3, RBMS3, ENO2, IL6, EDIL3,
S100A6, SEMA5A, MBNL1, CYB5R3, CXCL8, ZNF644, FOXP1, NEK10, CUX1, ADAM12, ABI3BP, ITGA2, PALLD, COL5A1, RPS27A, IMMP2L, ZSWIM6, TAGLN2, CLIC4, AHNAK, ZC3HAV1, NREP, CALU, ACTG1, PDE3A

Gene set: Finasteride_HS-578T
Finasteride perturbation in HS-578T cell line (Tahoe Therapeutics)
